# CPC006 HCC515 24H-calcitriol-1.0

Organism: Homo sapiens
Source: Enrichr library LINCS L1000 Chem Pert
Set type: genes differentially expressed after treatment with a drug or compound
Resource: https://clue.io/

Up-regulated or higher (20):
- ADH5 (alcohol dehydrogenase 5 (class III), chi polypeptide)
- AK2 (adenylate kinase 2)
- AKT1 (AKT serine/threonine kinase 1)
- ALG12 (ALG12 alpha-1,6-mannosyltransferase)
- CDKN2D (cyclin dependent kinase inhibitor 2D)
- CLN5 (CLN5 lysosomal BMP synthase)
- COCH (cochlin)
- DNAJB2 (DnaJ heat shock protein family (Hsp40) member B2)
- FGA (fibrinogen alpha chain)
- FOXG1 (forkhead box G1)
- GREM2 (gremlin 2, DAN family BMP antagonist)
- HOMER2 (homer scaffold protein 2)
- ITGA2B (integrin subunit alpha 2b)
- MYBL2 (MYB proto-oncogene like 2)
- PMAIP1 (phorbol-12-myristate-13-acetate-induced protein 1)
- RPL18 (ribosomal protein L18)
- SIKE1 (suppressor of IKBKE 1)
- SLC3A2 (solute carrier family 3 member 2)
- SNX6 (sorting nexin 6)
- USP14 (ubiquitin specific peptidase 14)

Down-regulated or lower (7):
- ADRB3 (adrenoceptor beta 3)
- ARL6IP4 (ARF like GTPase 6 interacting protein 4)
- ATP6V0A1 (ATPase H+ transporting V0 subunit a1)
- BTD (biotinidase)
- HNRNPL (heterogeneous nuclear ribonucleoprotein L)
- IVD (isovaleryl-CoA dehydrogenase)
- PUF60 (poly(U) binding splicing factor 60)
